Organism: Homo sapiens
Source: Harmonizome dataset Tahoe Therapeutics Tahoe 100M Perturbation Atlas
Set type: drug perturbation
Association: gene-drug perturbation associations by differential expression of gene following drug perturbation
Measurement: gene expression by RNA-seq

Increased expression (100):
FN1, GAPDH, SERPINE1, SPARC, PLOD2, IER3, VIM, LDHA, PABPC1, COL6A3, CXCL8, CADM1, MYH9, UBR5, CALR, TNFAIP3, ARRDC3, HSP90AB1, CD44, TRIO, LOX, ENO1, TMSB10, FNDC3B, TM4SF1,
VCAN, INHBA, TIMP3, ATP13A3, BNIP3L, COL1A2, LGALS1, PGK1, CALU, YBX1, STC1, LOC102724023, ANXA2, PTK2, TMEM158, HSP90AA1, PPP1R15A, TPM4, SOD2, IRF1, TNIP1, RUNX1, PFN1, TIMP1, MAP1B,
DLG1, FAT1, LIMS1, PLEC, NFKBIZ, TIPARP, MBNL1, LTBP1, BHLHE40, PDIA3, PRELID2, RARB, TFPI, TFG, PDE3A, ITPR2, RPL8, RPL32, ANGPTL4, PARP14, GBE1, S100A10, ZNF292, NAMPT, FAM162A,
ERO1A, MYO10, RPS5, NR3C1, PKM, ATP2C1, DPYSL3, ZNF148, STAT1, S100A9, CSDE1, TENT5A, RHOA, CCND1, TUBB, SMAD3, KLF6, TTC3, IL6, KMT2C, RPLP0, SEPTIN9, RPL3, CD59, ALCAM

Decreased expression (100):
HSPA5, CDH13, NDRG1, NKAIN3, SQSTM1, MT2A, PTMA, ZSWIM6, ADAMTS6, ACTG1, HMGA2, TPT1, TGFBI, ISG15, COG5, VEGFA, RPS6, WWTR1, EIF1, TGFB1, RPS27A, INTS6, RPL9, HLA-B, HMOX1,
NALF1, SLC38A2, COL1A1, H3-3B, NAP1L1, FTL, PDE4D, RPL17-C18orf32, BRAF, RPS2, CDK13, ZFAND3, SLC24A3, WSB1, RPL37, MED13, DCBLD2, KDM7A, MKNK2, IARS1, DST, HILPDA, CBFA2T2, RSAD2, SMURF1,
RPS29, GOLGA3, SRSF4, KDM4B, ANKRD17, IFIT2, JARID2, COL5A1, SEMA5A, PTP4A2, NABP1, TBL1XR1, STK40, AGRN, ABI3BP, RPL38, DCAF7, NPC1, ZFPM2, NUCKS1, TRPS1, ZC3HAV1, NECTIN3, EXOC4, KAT6A,
PTPRM, RALY, SMURF2, MAPK8, DOCK5, RPL31, LSM14A, BACE2, RTN3, AGAP1, MYO9A, AHNAK, TAPBP, RPS3, BBS9, RERE, FAF1, IFIT3, SET, SIPA1L3, MAP2K1, ATM, RAB10, EIF3A, ARL4C

Set: Sonidegib_HS-578T
Sonidegib perturbation in HS-578T cell line (Tahoe Therapeutics)
